# AA-15-VA57_1uM

Organism: Homo sapiens
Source: Harmonizome dataset NIBR DRUG-seq U2OS MoA Box Gene Expression Profiles
Set type: drug perturbation
Association: gene-drug perturbation associations by differential expression of gene following drug perturbation
Measurement: gene expression by RNA-seq

Dose=1uM, p-Tolueneboronic acid, Endothelial Lipase (EL) Inhibitors targeting LIPG (Novartis, 79799)

Increased expression (13):
TIMM8B, EIF3H, NME1-NME2, RPL28, UBC, M6PR, VIM, MRPL37, RPS11, MEA1, NT5DC2, RPL31, TMEM147

Decreased expression (2):
CLSPN, YBX3

Link: https://pubchem.ncbi.nlm.nih.gov/compound/79799
